Organism: Homo sapiens
Source: Harmonizome dataset Tahoe Therapeutics Tahoe 100M Perturbation Atlas
Set type: drug perturbation
Association: gene-drug perturbation associations by differential expression of gene following drug perturbation
Measurement: gene expression by RNA-seq

Increased expression (100):
- HSP90AA1 (heat shock protein 90 alpha family class A member 1)
- GPC6 (glypican 6)
- STC1 (stanniocalcin 1)
- INHBA (inhibin subunit beta A)
- NR3C1 (nuclear receptor subfamily 3 group C member 1)
- STXBP5 (syntaxin binding protein 5)
- FNDC3A (fibronectin type III domain containing 3A)
- NBEA (neurobeachin)
- CNKSR3 (CNKSR family member 3)
- CPE (carboxypeptidase E)
- GRIK1 (glutamate ionotropic receptor kainate type subunit 1)
- SCG2 (secretogranin II)
- SNTG1 (syntrophin gamma 1)
- NCKAP5 (NCK associated protein 5)
- NRG1 (neuregulin 1)
- ACTG1 (actin gamma 1)
- MAP1B (microtubule associated protein 1B)
- GAPDH (glyceraldehyde-3-phosphate dehydrogenase)
- ADARB2 (adenosine deaminase RNA specific B2 (inactive))
- PTCHD4 (patched domain containing 4)
- MYCBP2 (MYC binding protein 2)
- CALCA (calcitonin related polypeptide alpha)
- HSP90B1 (heat shock protein 90 beta family member 1)
- ST18 (ST18 C2H2C-type zinc finger transcription factor)
- EGR1 (early growth response 1)
- DOCK5 (dedicator of cytokinesis 5)
- GBE1 (1,4-alpha-glucan branching enzyme 1)
- KIF26B (kinesin family member 26B)
- TSHZ2 (teashirt zinc finger homeobox 2)
- CHGA (chromogranin A)
- IGFBP2 (insulin like growth factor binding protein 2)
- RABGEF1 (RAB guanine nucleotide exchange factor 1)
- FTL (ferritin light chain)
- PABPC1 (poly(A) binding protein cytoplasmic 1)
- SVIL (supervillin)
- SCFD1 (sec1 family domain containing 1)
- SNAP25 (synaptosome associated protein 25)
- SGIP1 (SH3GL interacting endocytic adaptor 1)
- RIMS2 (regulating synaptic membrane exocytosis 2)
- PELI2 (pellino E3 ubiquitin protein ligase family member 2)
- TOX (thymocyte selection associated high mobility group box)
- NALF1 (NALCN channel auxiliary factor 1)
- EXT1 (exostosin glycosyltransferase 1)
- ASPH (aspartate beta-hydroxylase)
- CREB5 (cAMP responsive element binding protein 5)
- GPATCH2L (G-patch domain containing 2 like)
- ZBTB20 (zinc finger and BTB domain containing 20)
- CACNA2D1 (calcium voltage-gated channel auxiliary subunit alpha2delta 1)
- ZFHX3 (zinc finger homeobox 3)
- SMYD3 (SET and MYND domain containing 3)
- SIPA1L3 (signal induced proliferation associated 1 like 3)
- KCNB2 (potassium voltage-gated channel subfamily B member 2)
- FGF14 (fibroblast growth factor 14)
- DSTN (destrin, actin depolymerizing factor)
- GMDS (GDP-mannose 4,6-dehydratase)
- RORA (RAR related orphan receptor A)
- GPATCH8 (G-patch domain containing 8)
- IGFBP5 (insulin like growth factor binding protein 5)
- CAMK1D (calcium/calmodulin dependent protein kinase ID)
- KLHL29 (kelch like family member 29)
- RALYL (RALY RNA binding protein like)
- NKAIN2 (sodium/potassium transporting ATPase interacting 2)
- COL22A1 (collagen type XXII alpha 1 chain)
- TBC1D22A (TBC1 domain family member 22A)
- HSPD1 (heat shock protein family D (Hsp60) member 1)
- LCOR (ligand dependent nuclear receptor corepressor)
- ERRFI1 (ERBB receptor feedback inhibitor 1)
- DDX18 (DEAD-box helicase 18)
- P4HB (prolyl 4-hydroxylase subunit beta)
- LSAMP (limbic system associated membrane protein)
- PITPNC1 (phosphatidylinositol transfer protein cytoplasmic 1)
- MCL1 (MCL1 apoptosis regulator, BCL2 family member)
- EIF4G3 (eukaryotic translation initiation factor 4 gamma 3)
- ADGRL2 (adhesion G protein-coupled receptor L2)
- GAREM1 (GRB2 associated regulator of MAPK1 subtype 1)
- EIF3H (eukaryotic translation initiation factor 3 subunit H)
- KHDRBS2 (KH RNA binding domain containing, signal transduction associated 2)
- NANOS1 (nanos C2HC-type zinc finger 1)
- RPL11 (ribosomal protein L11)
- KCNJ6 (potassium inwardly rectifying channel subfamily J member 6)
- EYA2 (EYA transcriptional coactivator and phosphatase 2)
- RPS6 (ribosomal protein S6)
- RPL37 (ribosomal protein L37)
- HM13 (histocompatibility minor 13)
- ZNF804A (zinc finger protein 804A)
- ANKRD17 (ankyrin repeat domain 17)
- HOMER1 (homer scaffold protein 1)
- MDGA2 (MAM domain containing glycosylphosphatidylinositol anchor 2)
- GPC5 (glypican 5)
- KCNMB3 (potassium calcium-activated channel subfamily M regulatory beta subunit 3)
- CNTNAP5 (contactin associated protein family member 5)
- NSUN6 (NOP2/Sun RNA methyltransferase 6)
- TTC19 (tetratricopeptide repeat domain 19)
- IRS2 (insulin receptor substrate 2)
- ASIC2 (acid sensing ion channel subunit 2)
- NDRG1 (N-myc downstream regulated 1)
- SLC38A2 (solute carrier family 38 member 2)
- SIK2 (salt inducible kinase 2)
- PHF14 (PHD finger protein 14)
- ATP2B1 (ATPase plasma membrane Ca2+ transporting 1)

Decreased expression (100):
TENM1, PTMA, PDE10A, TOP2A, HSP90AB1, MATR3, HNRNPA2B1, CTNNA1, PEG10, RPS27A, UBC, CENPF, SET, VGF, EEF2, LOC112694756, CAMTA1, RAD21, HMGB2, ARL6IP1, ENO1, XPO1, POLR2A, NUF2, SINHCAF,
PCBP2, DNAJC5, HNRNPU, TNKS, KDM3A, MIS18BP1, TPX2, NAMPT, CKAP5, ATAD2, NUCKS1, TXNIP, MARCHF6, DPYSL3, SPTBN1, TOP2B, SMC4, ECT2, NFIA, ANP32A, CHD7, ANKRD28, PCCA, SLC7A2, PGAP1,
PUM2, MBNL2, CALM2, SFPQ, OGA, MYH10, IQGAP3, PHIP, RTN4, MYEF2, CCNB1, NCAM1, LCORL, FDFT1, EIF4A1, TPM3, NCKAP1, NBAS, GPCPD1, SUPT5H, EZH2, PDIA6, PSMD11, CERS2, ZNF292,
UBR5, MTMR7, KDM1A, RPL23, SPECC1, DIAPH3, TPD52, GAS2L3, TMSB10, MED13L, SPAG9, RFWD3, RSRC1, DYRK1A, CSDE1, RACGAP1, RPL4, NR4A1, PBK, SMOC1, PJA2, G2E3, HNRNPR, CADM1, LIFR

Gene set: LY-2584702 (tosylate salt)_SHP-77
LY-2584702 (tosylate salt) perturbation in SHP-77 cell line (Tahoe Therapeutics)
